Gene set: FOXP3 ABLATION MOUSE GSE6681 CREEDSID GENE 91
Species: Mus musculus
Database: Enrichr library TF Perturbations Followed by Expression
Study: GSE6681
Set type: genes differentially expressed after knockdown, knockout, mutation or overexpression of the named gene
Resource: http://www.ncbi.nlm.nih.gov/geo/

Up-regulated or higher (227):
Arpc1b, Rac2, Stk10, Prkacb, Rinl, Grk6, Arl6ip1, Fyn, Gabarap, Sorl1, S100a11, Rpl28, Ccl5, Tmsb4x, Rpl35, Rps24, Eif3h, S100a8, Ctsw, Btg2, Tcf7, Rpl7, Ddx3x, Cxcr6, Dock2,
Ifitm3, Myl6, Tmsb10, Vti1b, Uqcc5, Crlf3, Nkg7, Iqgap1, S100a4, Rps5, Arpc2, Rpl32, Saraf, Rplp2, Lpxn, Sp1, Hmgb1, Capns1, Id2, Spn, Ndufv3, Rpl4, Ifi211, Hnrnpul1, Dnajc15,
Rpl11, Cd48, Rnf166, Rpl38, Tox2, Macroh2a1, Ccnl1, Tomm20, Cnn2, Rps15a, Pfn1, Ucp2, Cd28, Dtx1, Klf2, Prpf19, Rpl37a, Eif3a, Ccr6, Actn2, Rpl22l1, Rpl36, Rplp1, Tmem71, Rps17,
Cops9, Myh9, Akna, Srrm2, Atp5mc3, Ifng, Rpl18a, Tmem176b, Nfatc3, Selplg, Eif3k, Ikzf1, Dgka, Cox7a2, Fxyd5, Actr2, Iqgap2, Gzma, Atp5f1c, Rps21, Tomm6, Sptssa, Il18r1, Cd52, Btg1,
Cd3d, Tmem176a, Rplp0, Ehd3, Chmp4b, Rps7, Cox6a1, Snrpe, Rps23, Snord104, Cotl1, Atp5f1e, Ndufa3, Fau, Man2c1, Pcna, Cd96, Stk4, Ifitm2, Mical1, Actg1, Dap, Fos, Snhg8, Gimap4,
Prkcq, Ubc, Jarid2, Cd7, Pabpc1, Lgals3, Dazap2, Rpl23, Tagln2, Atp1b3, Rpl12, Slc25a5, Coro7, Cxcr3, Gramd1a, Ldha, Fyb1, Lgals1, Rack1, Eef2, Slc44a2, Arhgdib, Tbc1d10c, Rps15, Rasa3,
Rexo2, Cd3e, Shkbp1, Hspa1b, Snrk, S1pr4, S100a9, Rps4x, Nup210, Pcbp2, Lat, Dpysl2, Atp6v0e, Emp3, Ybx1, Dad1, Sema4f, Was, S100a6, Ddx6, Rpl10, Rpl21, Snrpg, Csde1, Pde3b,
Ppp1ca, Trmt112, Sh3bgrl3, Efhd2, Thy1, Cfl1, Igfbp4, Atp5f1b, Fth1, Atp2b1, Adgre5, Itgal, Ppp1r18, Gpsm3, Lcp1, Higd2a, Sf3b1, Lsp1, Gltp, Crip1, Atp5pb, Ddit4, Rpl36al, Rpl36a, Ero1a, Arl4c,
Arpc5, Pam16, Actb, Lck, Rps29, Naca, G3bp2, Itgb7, Ifitm1, Ppp1cc, Rps25, Prr13, Arpc3, Rpl41, Flna, Runx2, Rpl6, Clec2d, Il7r, Eif3e, Rps28, Ablim1, Selenow, Eef1a1, Tkt,
Coro1a

Down-regulated or lower (275):
Penk, Hnrnpdl, Sell, Hsp90b1, Prdx1, Polr2b, Gpr174, Gbp7, Dhx15, Polr1c, Rps13, St8sia4, Hnrnpa3, Ndufb6, Sp3, Cd83, Rpsa, Sash3, Rps11, Vim, Cd81, Rab5a, Septin7, Selenop, Eif1,
Smarcd2, Eva1b, Rps8, Elovl5, Tnip1, Itm2c, Ccng1, Icam1, Cntd1, Cks1b, Ndufb10, Rpa1, Uba52, Tmem123, Atp5f1a, Eif3f, Pde2a, Sh3bgrl, Hmgn1, Rap1b, Map1lc3b, Hspa8, Ptprc, Rpl13a, Pebp1,
Samd9l, Uqcrc2, Cish, Ptger4, Mxd4, Lclat1, Mrpl52, Psmb4, Edf1, Stt3a, Phlpp1, Cox6b1, Hspa5, Ikzf2, Cct6a, Pitpnm1, Mapkapk3, Tbcb, Smc4, Pabpn1, Eef1b2, Srsf7, Cct3, Serp1, Bcap31,
Ndufa13, Rpl13, Atp6v1g1, Asxl1, Hnrnpk, Shisa5, H2az1, Socs2, Socs3, Ephx1, Lilrb4a, Ivns1abp, Cd2, Ctnna1, Arl5a, Vmp1, Dbp, Rps20, Kcnn4, Cetn2, Cndp2, Wdr6, Icos, Eif3i, Dek,
Rpl19, Cox4i1, Phgdh, S100a10, Rpl10a, Tnfrsf1b, Cct7, Matr3, Jpt1, Vps4b, Cox17, Gimap8, Rpl35a, Fen1, Ppp4r1, Ncmap, Rbbp7, Itgae, Krtcap2, Chchd10, Lamtor5, Ppm1m, Crlf2, Snrpd2, Tmem109,
Tent5a, Ndufa1, Rpl3, Gcsh, Ltb, Ncf4, Mbnl1, Uba2, Wsb1, Hnrnpa2b1, Vps54, Hnrnpll, Nucb2, Bms1, Mdh1, Srgn, Rps12, Rpl9, Tlr1, Ampd2, Rgs1, Rps9, Serbp1, Luc7l3, Sdf4,
Ran, Ccm2, Psmc2, Mdh2, Nrp1, Dctn6, Tnfrsf18, Sec11c, Anp32b, Rpl27, Psmd14, Oaz1, Rps3, Tma7, Sumo1, Vamp3, Ctss, Cd164, Mien1, Btf3, Tmed2, Cyb5a, Gbp3, Ndfip1, Sacm1l,
Laptm5, Ndufb5, Mcl1, Park7, Calm1, Rps2, Il2rb, Nup153, Spint2, Gpx4, Tnfrsf4, Clptm1l, Kcnk6, Ctla4, Hnrnpu, Hmgn5, Laptm4b, Trim59, Serinc3, Tbca, GVINP1, Fhip2b, Ewsr1, Ighm, Il1rl1,
Cct5, Tceal9, Cep19, Atp6v1d, Hacd3, Klrg1, Psma3, Mgst2, Nutf2, Acot9, Ddx39a, Ttc13, Plp2, Ndufa5, Ddx5, Isg20, Syngr2, Cycs, Actr3, Morf4l2, Tpm4, Rpl8, Fnta, Gstp1, Rpl17,
Brk1, Rpl14, Nfkbia, Dusp1, Impdh2, Hint1, Khdrbs1, Zfp36l1, Uqcrb, Rpl22, Casp8ap2, Sem1, Foxp3, Hadh, Kdm2b, Pim1, Ythdc1, Itgb8, Ngdn, Ctu2, Cdipt, Tpi1, Ikzf4, Impa1, Dynlt3,
Myb, Odc1, Il2ra, Abracl, Nsmf, Igflr1, Eif4g2, Rps27a, Spin1, Mrpl39, Ppib, Rpl5, Arpc5l, C1qbp, Tuba1b, Fbxw11, Reps1, Rps10, Hspd1, Chordc1, Prpf6, Ndufa12, Rap1a, Gzmb, Cks2
